Organism: Homo sapiens
Source: Enrichr library LINCS L1000 Chem Pert
Set type: genes differentially expressed after treatment with a drug or compound
Resource: https://clue.io/

Up-regulated or higher (77):
POGLUT2 EPB41L1 NPR3 HNRNPH3 EP300 TM9SF2 CEBPD PSMG1 COPS8 ITGB3 RPAP1 DR1 DLEC1 ACRV1 BAHCC1 ATF1 KIF2C IRS4 NPAS1 NPAS2 NPM1 PMPCA CACNG5 GHR ARTN
IDUA APOA1 ATP2B1 METTL4 EPS8 KCNK5 BEX4 AGPAT2 PMP22 PTPRC DUSP22 KCNJ1 QTGAL ST3GAL6 ACACA VPS26C CLN3 CLDN7 GFAP BABAM2 NR2F6 FGA CUL5 IGFBP1 DDR2
NPR2 SRCAP AAGAB PIGF ASMT CD81 PNLIPRP2 ERC2-IT1 SHC1 L1CAM MYDGF PPP6R1 ALDH3A2 ANKRD12 HLA-DRA NPM3 GATA3 ATP6V0E1 NPBWR2 KIF18B ARID1A RARB NOS3 STK10 APMAP
LOX ITGBL1

Down-regulated or lower (51):
ABHD17A, ALPK1, AMD1, ANKRD12, APOC1, ATG4B, ATP6V1D, BBS4, BLOC1S1, BMP1, BSPRY, BTD, C2CD2, CDC16, CENPC, CFLAR, CINP, CNOT4, COA1, COMMD8, DDOST, DUSP4, EED, EIF3H, EIF4EBP1,
EML3, EPRS1, FOLH1, FXYD3, GABRG2, GATA3, GLOD4, GNB3, HESX1, KYAT3, LAGE3, LDAH, LHCGR, MRPS2, NALF2, NREP, OXCT1, PAFAH1B3, PHGDH, PIN1, TIMM17B, TMEM242, TPM1, TRAM2, TSPAN4,
ZC2HC1C

Gene set: CPC020 PC3 24H-BRD-K52522949-10.0
